ELL
Homo sapiens, Harmonizome dataset CM4AI KOLF21J CRISPRi Gene Perturbation Atlas

elongation factor RNA polymerase II.  (NCBI Entrez Gene Database, 8178)

Set type: gene perturbation
Association: gene-gene perturbation associations by differential expression of gene A following perturbation of gene B
Measurement: gene expression by RNA-seq

Increased expression (285):
FPR2, PPARGC1A, TMEM176B, MUC1, DCAF4L1, EPPIN, TNNI2, DGAT2L6, OSGIN1, OR10A6, OR10A2, SLC25A41, TMEM191C, KCNJ4, KLRK1, IGFL3, LRRTM2, MAP3K6, ZNF582, SIX1, HRH1, ELF4, STKLD1, INHBA, PDE6A,
NECAB2, SLC6A1, ADAMTS9, AKR7L, ALOX15, SLC22A13, FETUB, LACTBL1, NPIPA5, SPINK14, ERC2, CORO6, RASSF9, CPLX4, THSD1, BRPF1, LDHC, RNF39, TNFSF9, ITIH6, KHDC3L, RAB24, GLRA3, CD300A, LIN37,
LILRB3, OLFM3, SNX1, TRIM72, SLC39A5, TNFAIP6, BIRC3, POSTN, GSG1, PTGER2, PRODH, SERTM1, WASL-DT, CLXN, ZNF70, SAPCD1, LTB4R2, DPY19L2, CAPN9, STX11, APOBEC3H, TMPRSS6, ADRB1, MASP2, SAG,
XKR3, RTL9, VPS50, AJM1, ANKRD42-DT, MAP3K4-AS1, SYT15B, TMDD1, LOC124906010, LOC122526780, LOC124903372, H4C14, CFAP73, CFAP276, TEX55, CFAP206, DNAI3, RASD2, STAC3, CATSPER3, MEOX2, CCR6, ZBTB16, IRF7, LGALS7B,
PCDHB12, PTPRB, RPS16, SECTM1, ACTL8, TM6SF1, TMEM229B, TMEM235, GOLGA7B, TLR8, DYNAP, HNF1B, PCDHGC4, ASIC4, PLEK2, FAM131C, PIWIL3, RASAL3, CREB3L3, SLC9A2, RUNX3, PIK3AP1, MYH13, TAS2R30, TMEM132C,
PCDHGB2, F11, JSRP1, BPIFB4, ITM2C, CD5L, PAGE4, EMP1, RSPH10B, TMEM139, AGXT2, LMOD3, P2RY11, COX7B2, ANKRD61, S100Z, GFI1B, CCL27, HAMP, RAB40A, GRIN1, ZNF703, DYDC1, NLRC5, CST7,
LETM2, LYG2, KCTD21, CLRN2, ALOXE3, PCDH12, NT5C1B, LYPD5, NPLOC4, OTP, MGP, TM4SF19, CXorf58, TTC22, ZNF835, ZNF831, EVI2A, LRRC26, ART4, PLAC8, CRHBP, CH25H, IGF1, ILDR2, SPATA9,
UTS2B, ITGB7, ARL13A, CRYBA1, SLC17A8, CD200R1, ZGLP1, VWF, FERMT3, ITGAD, APOH, FSTL5, TGM3, FRMPD1, SLC34A3, OR2H2, DISP2, ANKRD7, RTN4RL1, CD86, PXT1, SLC7A4, EPO, IFITM10, LANCL3,
NR4A3, BTBD18, SNAI2, HIGD1C, EYA4, NFE2, DCST1, GALNT9, VWC2L, POPDC3, MYOZ2, ABCA10, TRIM29, ZMYND10, ALOX15B, MAPK11, SLC24A5, LRRC36, PHOSPHO1, SPATA32, CIDEA, ALDH8A1, ACSL1, SLC22A4, PLPBP,
EEF1B2, RPL6, PKHD1L1, KIRREL2, PIK3R2, PAPSS2, MYO1D, ZNF280C, FBXL14, PABPC1L2A, ROBO2, FAM50A, CAPN14, GCLM, CLK2, TASP1, KLHL21, SREBF1, MAP6, DDIT3, ZNF543, COL13A1, TRAPPC6B, ATG5, FBXL3,
RAPGEF6, EFNB2, NDUFS4, DDX49, DGKQ, IGF1R, SLC26A2, PGGT1B, SLC9C1, ADHFE1, FTSJ3, SRD5A1, RMDN2, MSI1, SELENOI, CCNG1, GRID2, COL14A1, JAK1, RPE, METRNL, ZMYND11, CTBS, HACD2, NUP214,
PELI1, CFAP251, SNRPB2, ZNF660-ZNF197, IQGAP1, METTL8, HACD1, GMNN, IZUMO2, MMP23B

Decreased expression (148):
- PSMB9 (proteasome 20S subunit beta 9)
- RHPN1 (rhophilin Rho GTPase binding protein 1)
- PLLP (plasmolipin)
- HINT3 (histidine triad nucleotide binding protein 3)
- FMNL1 (formin like 1)
- ZNF583 (zinc finger protein 583)
- CHRNE (cholinergic receptor nicotinic epsilon subunit)
- CEP250 (centrosomal protein 250)
- EPC2 (enhancer of polycomb 2)
- EEFSEC (eukaryotic elongation factor, selenocysteine-tRNA specific)
- YOD1 (YOD1 deubiquitinase)
- RFX8 (regulatory factor X8)
- MYH11 (myosin heavy chain 11)
- FOXO3B (forkhead box O3B)
- SYT3 (synaptotagmin 3)
- ARSL (arylsulfatase L)
- USP1 (ubiquitin specific peptidase 1)
- SLC22A3 (solute carrier family 22 member 3)
- MYL9 (myosin light chain 9)
- ZNF345 (zinc finger protein 345)
- NHSL3 (NHS like 3)
- CHRNA5 (cholinergic receptor nicotinic alpha 5 subunit)
- GREB1L (GREB1 like retinoic acid receptor coactivator)
- SMCR8 (SMCR8-C9orf72 complex subunit)
- PEAK1 (pseudopodium enriched atypical kinase 1)
- MVK (mevalonate kinase)
- TRIM66 (tripartite motif containing 66)
- VCPKMT (valosin containing protein lysine methyltransferase)
- EEF1E1 (eukaryotic translation elongation factor 1 epsilon 1)
- ZNF841 (zinc finger protein 841)
- RIOK2 (RIO kinase 2)
- TCL1B (TCL1 family AKT coactivator B)
- PADI3 (peptidyl arginine deiminase 3)
- HYAL1 (hyaluronidase 1)
- EFNA1 (ephrin A1)
- BMP2 (bone morphogenetic protein 2)
- MAP7D1 (MAP7 domain containing 1)
- CD160 (CD160 molecule)
- GPAT3 (glycerol-3-phosphate acyltransferase 3)
- CLDN18 (claudin 18)
- NBPF14 (NBPF member 14)
- ENKUR (enkurin, TRPC channel interacting protein)
- ZNF600 (zinc finger protein 600)
- PP2D1 (protein phosphatase 2C like domain containing 1)
- ARHGEF38 (Rho guanine nucleotide exchange factor 38)
- RANBP3 (RAN binding protein 3)
- S1PR1 (sphingosine-1-phosphate receptor 1)
- OAS3 (2'-5'-oligoadenylate synthetase 3)
- PIGM (phosphatidylinositol glycan anchor biosynthesis class M)
- NDRG4 (NDRG family member 4)
- TAS2R31 (taste 2 receptor member 31)
- SLC26A8 (solute carrier family 26 member 8)
- SLC26A5 (solute carrier family 26 member 5)
- H3C1 (H3 clustered histone 1)
- SLC14A1 (solute carrier family 14 member 1 (Kidd blood group))
- CDH26 (cadherin 26)
- EFCAB12 (EF-hand calcium binding domain 12)
- TULP4 (TUB like protein 4)
- SPATA18 (spermatogenesis associated 18)
- ABCD1 (ATP binding cassette subfamily D member 1)
- KLHDC2 (kelch domain containing 2)
- PLA1A (phospholipase A1 member A)
- KCNH1 (potassium voltage-gated channel subfamily H member 1)
- FZD8 (frizzled class receptor 8)
- PCDH17 (protocadherin 17)
- ZNF540 (zinc finger protein 540)
- OAZ3 (ornithine decarboxylase antizyme 3)
- THEM6 (thioesterase superfamily member 6)
- PKLR (pyruvate kinase L/R)
- CEACAM19 (CEA cell adhesion molecule 19)
- OSCAR (osteoclast associated Ig-like receptor)
- HSF5 (heat shock transcription factor 5)
- JPH2 (junctophilin 2)
- PRDM10 (PR/SET domain 10)
- SNTG1 (syntrophin gamma 1)
- SLC25A21 (solute carrier family 25 member 21)
- RUSC1 (RUN and SH3 domain containing 1)
- SELENOM (selenoprotein M)
- RPUSD1 (RNA pseudouridine synthase domain containing 1)
- DKKL1 (dickkopf like acrosomal protein 1)
- VPS25 (vacuolar protein sorting 25 homolog)
- MOXD1 (monooxygenase DBH like 1)
- FIBCD1 (fibrinogen C domain containing 1)
- IFIT3 (interferon induced protein with tetratricopeptide repeats 3)
- BBOX1 (gamma-butyrobetaine hydroxylase 1)
- GSPT1 (G1 to S phase transition 1)
- NDUFB11 (NADH:ubiquinone oxidoreductase subunit B11)
- NABP1 (nucleic acid binding protein 1)
- CEBPD (CCAAT enhancer binding protein delta)
- CYP11A1 (cytochrome P450 family 11 subfamily A member 1)
- GFRA2 (GDNF family receptor alpha 2)
- CNRIP1 (cannabinoid receptor interacting protein 1)
- CYP7B1 (cytochrome P450 family 7 subfamily B member 1)
- ITM2A (integral membrane protein 2A)
- MVB12B (multivesicular body subunit 12B)
- MCFD2 (multiple coagulation factor deficiency 2, ER cargo receptor complex subunit)
- UAP1 (UDP-N-acetylglucosamine pyrophosphorylase 1)
- PCBP2 (poly(rC) binding protein 2)
- PSMA6 (proteasome 20S subunit alpha 6)
- MEGF11 (multiple EGF like domains 11)
- ZNF667 (zinc finger protein 667)
- MDC1 (mediator of DNA damage checkpoint 1)
- DPYS (dihydropyrimidinase)
- EFNA2 (ephrin A2)
- PDGFC (platelet derived growth factor C)
- HOMER1 (homer scaffold protein 1)
- FSIP1 (fibrous sheath interacting protein 1)
- SYNE1 (spectrin repeat containing nuclear envelope protein 1)
- KLHL11 (kelch like family member 11)
- DYRK3 (dual specificity tyrosine phosphorylation regulated kinase 3)
- CCDC71 (coiled-coil domain containing 71)
- RTN4R (reticulon 4 receptor)
- MYCBPAP (MYCBP associated protein)
- NAGPA (N-acetylglucosamine-1-phosphodiester alpha-N-acetylglucosaminidase)
- ECE1 (endothelin converting enzyme 1)
- MPHOSPH9 (M-phase phosphoprotein 9)
- BOLA2B (bolA family member 2B)
- BPNT1 (3'(2'), 5'-bisphosphate nucleotidase 1)
- TPP2 (tripeptidyl peptidase 2)
- PRPF40A (pre-mRNA processing factor 40A)
- ZNF780B (zinc finger protein 780B)
- TUBG2 (tubulin gamma 2)
- DNM1L (dynamin 1L)
- IFFO1 (intermediate filament family orphan 1)
- FOXP4 (forkhead box P4)
- OSBPL3 (oxysterol binding protein like 3)
- NEDD8 (NEDD8 ubiquitin like modifier)
- TTLL7 (tubulin tyrosine ligase like 7)
- CNPY2 (canopy FGF signaling regulator 2)
- LIMD2 (LIM domain containing 2)
- METTL21A (methyltransferase 21A, HSPA lysine)
- ATP6V1G2 (ATPase H+ transporting V1 subunit G2)
- MEX3B (mex-3 RNA binding family member B)
- POLR2F (RNA polymerase II, I and III subunit F)
- ZNG1F (Zn regulated GTPase metalloprotein activator 1F)
- FARSA (phenylalanyl-tRNA synthetase subunit alpha)
- FBXO16 (F-box protein 16)
- NANOS1 (nanos C2HC-type zinc finger 1)
- ID3 (inhibitor of DNA binding 3)
- FABP6 (fatty acid binding protein 6)
- ARHGAP22 (Rho GTPase activating protein 22)
- MRTFA (myocardin related transcription factor A)
- TMEM43 (transmembrane protein 43)
- ZNF320 (zinc finger protein 320)
- GLI4 (GLI family zinc finger 4)
- DLG3 (discs large MAGUK scaffold protein 3)
- ZDHHC7 (zDHHC palmitoyltransferase 7)
- SHISA9 (shisa family member 9)
